Gene list: Data Ags-Bx1 Treated C7 GSE122751 1
Species: Homo sapiens
Database: Enrichr library RNAseq Automatic GEO Signatures Human
Study: GSE122751
Set type: genes differentially expressed between conditions of a GEO RNA-seq study

Up-regulated or higher (250):
ABHD5 AC023283.1 AC093616.4 ADAMTSL4 AFDN ALOXE3 ANXA5 ARC ARHGAP29 ARID3B ASAP1 ASXL3 BACH1 BAG3 BCAR3 BCL10 BNIP3L BTG1 C3orf52 CCK CD44 CD68 CDA CDC42EP2 CHGA
CITED2 CLCF1 CLU COL6A2 CPA4 CRCT1 CSF2 CSRNP1 CTC-432M15.3 CTC-487M23.8 CTD-2557P19.4 CXCL8 CYP4F11 DDR2 DEFB103A DEFB103B DHRS9 DKK1 DLGAP4 DNAJB1 DNAJB9 DOCK4 DOK7 DUSP2 DUSP4
ECM1 EDN1 EFNB2 EGFR EGR1 EIF2AK3 ELK3 ELL2 EMP1 EMP3 ENTREP1 ETS1 F2RL1 FCAMR FCRLB FGF1 FHIP1A FHL2 FLNC FOS FOSB FOSL1 FOXO3 FRMD3 GADD45A
GADD45B GDPD3 GEM GFPT2 GJB3 GNGT2 GPAT3 GPR146 GPSM1 GPX3 HBEGF HERPUD1 HIVEP2 HK1 HMGA1 HSP90B1 HSPA5 HSPA6 HSPA7 HSPB8 IL11 IL13RA2 IL1RAPL1 IL1RN IL33R
IL6R INHBA IRF6 ISG20 ITGA1 ITGA2 ITGAX ITGB7 ITPR3 JUP KCNK1 KDM3A KIF1A KLC3 KLK14 KRT27 KRT6A LAMA3 LAMB3 LAMC2 LCE1A LCE3D LCE3E LCK LCP1
LPIN1 LRRC8A LYST MAB21L4 MAFF MAOA MAOB MAP2K1 MARCHF3 MDGA1 MFGE8 MMP1 MMP10 MMP12 MMP13 MMP3 MT1B MT1DP MT1F MT1G MT1H MT1X MT2A MTRNR2L1 MTRNR2L11
MTRNR2L12 MTRNR2L6 MTRNR2L8 MUC13 MXD1 MYCT1 MYO10 MYO1G NAMPT NCF2 NDRG1 NFIL3 NFKB2 NOCT NR4A1 ODAPH OPTN OSER1 PAQR5 PARD6B PEAR1 PER1 PFKFB4 PHLDA1 PHLDA2
PI3 PIM1 PLAUR PLEC PPP1R15A PPP1R18 PRDM1 PRR9 PRSS3 PTK2B PTPRH RAC2 RALB RELB RFFL RFPL4A RHOF RIOK3 RLF RND1 RNF19B RNF24 RP11-134E15.2 RP11-903H12.5 S100A16
S100A2 SACK1G SBSN SDCBP SDCBP2 SEC24D SELENOK SELPLG SEMA7A SERPINB2 SERPINE1 SERTAD1 SFN SH3BGRL3 SLC30A1 SMOC2 SNAI1 SNX25 SPATS2L SPRR1B SPRR2A SPRR2E SPSB1 SPSB3 SQSTM1
STK17B SUSD6 TACSTD2 TBC1D2 TEX14 TGFA TIE1 TIMP1 TM4SF1 TMEM119 TMEM265 TNFAIP3 TNXB TPT1 TRIB1 TRIM36 TRNP1 UAP1 UPP1 USP17L2 XIRP1 YOD1 ZFAND2A ZSWIM6 ZYX

Down-regulated or lower (250):
CTSH, COLGALT1, FARSB, MRM1, TRIM14, ANGEL1, RP11-762I7.5, NSL1, GTF2H2C_2, TMEM168, GTF2A1, ARL5A, FBXW9, TBCD, RCC2, ID2, GSTM4, PTPA, RP11-468E2.1, SPA17, DAB2, BMPR2, LGR4, TLCD1, CHD3,
OSGEPL1, VSNL1, MRPL12, LAMB1, LMAN2L, RTN4IP1, SLC46A1, SLC27A2, FLRT3, GASK1B, FAM86C2P, PPP1R10, EHHADH, CYP2R1, GATM, TSPYL4, SAMD4A, METTL3, SDHAF3, CNTNAP2, ACOT13, HPDL, RP11-474G23.1, MCCC2, DTD2,
PRMT6, GUF1, D2HGDH, AGBL5, PSG1, TIMMDC1, RAB17, SHC3, TRDMT1, HOXB6, C4A, CBR4, ROR1, OIP5, PLOD1, VASH1, LRFN1, LARGE2, DNMT3B, PLPP2, ANAPC7, RHOBTB3, DARS2, CASTOR1, KAT14,
ID1, ANP32A, ZSCAN31, ARMCX4, GOPC, PPT1, PKD2, FECH, HNRNPH3, NDRG3, RABEPK, SORL1, LRRC61, SLC43A2, GALNT6, ADISSP, GATB, ALG1, HMBS, FGFR4, FRMD4B, ISOC2, SLC50A1, GRK3, PKP2,
TGFBI, ALDH5A1, SAPCD1, PLA2G4A, MAT1A, NME4, TRAP1, FRAS1, NCAPD2, HMMR, MBIP, HSPD1P11, BEX3, KNSTRN, ATIC, ALDH3A1, GBA1, HLA-DMB, CELSR2, THYN1, UGT1A6, RUMY1, TIPE1, ID3, PTCD3,
RP11-113C12.4, GALC, PALM2AKAP2, TCTN3, BAHCC1, ATF7IP, ARV1, TESC, RUMY3, PPM1H, SIPA1L3, SCARB1, NUDT12, ANAPC1, SARM1, USP40, ERP27, KRTCAP3, GSTA4, NDRG2, PRSS12, URB1, TMCO6, HMGB3, CFAP418,
STEAP3, CETN3, GALNT4, FGD3, CTSC, IVD, GPX5, DHRS2, ANKEF1, ATPAF1, POMGNT1, SELENOI, F5, RP11-777B9.5, PCDHB13, PARPBP, PRSS23, PCDHGB7, FBXO9, H1-0, RGS3, PMVK, EEF2KMT, PBX1, ROGDI,
FGA, H4C14, DPYSL3, AC016582.2, DIS3L, JMJD7, TRMT61B, PTCD2, AOPEP, TIA1, SPTBN2, ZNF618, GUSBP12, LGR5, CDCA7, TMEM141, RUMY2, SLC33A2, RUVBL1, CDKN3, ODAD4, RFXAP, PFAS, DNAAF10, EIF3CL,
SLC25A10, LANCL1, TBC1D4, PRMT3, INTU, SLC18B1, PCYOX1, UGT8, IFT81, ADSL, PIGU, MTARC1, PLBD1, UTP14C, PSG6, UCP2, CELSR3, SMIM30, KIF26B, MECR, SAMHD1, B4GAT1, N4BP2L2, COQ3, HNRNPA3,
RP11-458D21.5, DUSP19, PKDCC, ZNF608, MMP24, SP110, NTHL1, ALDH1B1, FKBP9, EML5, EXOSC5, LNP1, RFESD, FOXC1, DGAT2, SCRN2, CYP1A1, DNAH8, PGAP2, C1GALT1, POFUT1, HMGN3, PPFIBP2, ECH1, ERCC2
